Organism: Homo sapiens
Source: Harmonizome dataset NIBR DRUG-seq U2OS MoA Box Gene Expression Profiles
Set type: drug perturbation
Association: gene-drug perturbation associations by differential expression of gene following drug perturbation
Measurement: gene expression by RNA-seq

Increased expression (8):
CST3, TMSB10, RPL31, RPL35, DAD1, RPL7, RPS16, RPL37

Set: AC-14-FX35_10uM
Dose=10uM, N-Ethyl-2-[(6-methoxy-3-pyridinyl)[(2-methylphenyl)sulfonyl]amino]-N-(3-pyridinylmethyl)acetamide, Orexin OX-2 Antagonists targeting HCRTR2 (Novartis, 9981404)
Link: https://pubchem.ncbi.nlm.nih.gov/compound/9981404
